# Canagliflozin

Organism: Homo sapiens
Source: Enrichr library LINCS L1000 Chem Pert Consensus Sigs
Set type: genes differentially expressed after treatment with a drug or compound
Resource: https://maayanlab.cloud/sigcom-lincs/#/Download

Up-regulated or higher (245):
AASDHPPT, ACTA2, ACTG2, ADAM28, ADD3, ADGRG6, AIM2, ALDH5A1, AMDHD2, ANO1, ANP32E, ANXA6, AQP1, ARHGDIB, ARHGEF3, ASPM, B4GALT4, B4GAT1, BAALC, BIRC2, BPIFA1, BUB1, C3, C7, CA2,
CAPRIN2, CARHSP1, CASP10, CCL18, CCNB1, CD14, CD163, CD200, CDC20, CDK14, CEACAM6, CHEK1, CHST15, CHSY1, CLCN3, CLDN10, CLEC11A, COG7, CRABP1, CSTA, CTSK, CX3CL1, CXCL14, CXCL5, CYP1A1,
CYP26B1, CYP3A5, DEPP1, DHRS7, DIPK1A, DLGAP5, DMBT1, DNASE1L3, DPH5, EIF2S3, ELF5, EPCAM, F13A1, FABP4, FABP5, FAXDC2, FCGBP, FERMT1, FGFBP1, FMO2, FOXC1, FRZB, FTO, GALNT6, GAP43,
GDI2, GMDS, GPM6B, GYG2, GYPC, HHEX, HMGB2, HMGN1, HSPA12A, ID3, IFITM1, IFT25, IGFBP5, ISOC1, JAG1, KIAA0040, KIF14, KLF2, KLK10, KLK11, KRT17, KRT5, KRT6A, KYNU, LEF1,
LMNB1, LMO4, LPL, LY6D, LY6H, LYZ, LZTS3, MAB21L2, MAP2K5, MAP2K6, MAPK13, MARCKSL1, MATN2, MEF2C, MFHAS1, MGAM, MGP, MGST3, MID1IP1, MLLT11, MMP12, MMP7, MS4A4A, MS4A6A, MSX1,
MTF2, MUC4, MUC5B, MYH10, MYH11, NCAM1, NES, NFE2, NGRN, NPY1R, NQO2, NR1I2, NUDT4, OLFM4, PAPSS2, PCK1, PCSK1, PDGFRA, PDHX, PEBP1, PEG3, PFKP, PI3, PIGP, PITX1,
PLA2G2A, PLAC8, PLEKHB1, PLK1, PLN, PLP1, PMP2, PNMA1, PNMA2, PODXL, PROM1, PRSS21, PSMB3, PTCH1, PTPRZ1, RBBP4, RBP1, RDX, RGL1, RHOB, RNASE1, RNASE6, RNF125, RTCA, RUBCNL,
S100A7, S100A8, S100A9, S100P, SCN3A, SCRG1, SCYL3, SELE, SELENOP, SELL, SERINC5, SERPINA3, SERPINA5, SERPINB1, SERPINB5, SERPINF1, SKAP2, SLC12A2, SLC25A24, SLC37A4, SLC39A8, SLC6A14, SLPI, SMAGP, SMC1A,
SNX10, SORL1, SPINK2, SPINK4, SPON1, SPRR1B, SST, ST3GAL6, ST6GALNAC2, STX8, SYNM, TAGLN, TARBP1, TBX2, TBXA2R, TCL1A, TCN1, TCTN1, TF, TFF1, TFPI, TGFBR2, TGIF2, THYN1, TIMM22,
TMEM140, TMEM176B, TMOD1, TMPRSS4, TPBG, TRIM29, TRMT2B, TSPAN12, TSPAN13, TSPAN7, TUBB2A, TYRP1, UBE2J1, VAMP8, VPREB1, VPS35, WDR7, WLS, ZFP36L2, ZNF274

Down-regulated or lower (247):
ABHD6, ACBD3, ACSL1, ACSL3, ACVR1, ADAM9, ADCY1, ADGRE5, ADIPOR2, AEBP1, ALOX15B, ALOX5, ANKRD11, ANKRD28, APMAP, APOC1, ARHGAP29, ARHGEF7, ATF3, ATG4B, ATP13A3, AXL, AZGP1, BDNF, BID,
BTG3, CACNA1D, CCL20, CCL4, CCND2, CD1B, CD1E, CDKN2A, CEBPZ, CHAC1, CHP1, CILP, CLDN4, CLEC16A, COL16A1, COMP, CPM, CRELD2, CX3CR1, CXCL2, CYBRD1, CYFIP1, CYP4B1, DDAH1, DDX3Y,
DEGS1, DHCR24, DHCR7, DIXDC1, DKK1, DNAJA3, DSE, DSP, DUSP2, EFHD2, EGR1, EGR3, EIF1AY, EIF5A, ELOVL4, EML3, EPS8, EXPH5, FAP, FBLN1, FBLN2, FBN1, FGB, FIS1, FTH1,
GAS6, GATA3, GCH1, GDF15, GNA11, GNAI1, GNG11, GNG12, GPRC5A, GPX1, GREM1, HDGFL3, HMGCS1, HMOX1, HPCAL1, HPN, HSD17B6, HSPB8, IFI6, IFRD2, IL6, INHBA, INPP1, IPO13, ISLR,
ITPR3, JAM3, JPT2, KDM5D, KLF10, KRT15, KRT18, KRT7, LAMB1, LBP, LDOC1, LGALS3BP, LIMCH1, LMNA, LOX, LPXN, LSR, LSS, LTBP2, LYST, MAGED1, MAMLD1, MBOAT7, MET, MICAL2,
MT1M, MTCL1, MX1, MYH9, MYO6, NBL1, NECTIN3, NEFH, NETO2, NID1, NKX2-1, NRIP1, NT5E, NUDT11, NUDT9, NVL, OPN3, OSR2, P3H2, P4HB, PCNA, PDGFC, PDGFRL, PER2, PER3,
PEX11A, PGRMC2, PIK3CA, PLOD2, PLPP2, PLXNB2, PMM2, PNKP, POLR2L, POPDC3, POSTN, PPP2R5E, PRKCZ, PRRG1, PSEN1, PSG5, PTN, PTPRD, PUF60, PXN, PYGB, RAB11FIP2, RAB21, RAB3B, RAF1,
RAI14, RBCK1, RBPMS, RECK, RGS16, RGS2, RNF139, RNH1, RORA, RPS4Y1, RPS6KC1, RRAS2, RSF1, RTN2, RUBCN, RUNX1T1, RYBP, RYR1, SCG5, SCUBE2, SDC2, SDC4, SDF4, SECISBP2L, SERPINB7,
SERPINE1, SGK1, SH3BP4, SLC12A8, SLC25A46, SLC38A1, SLC7A1, SNAP25, SNCA, SOCS2, SORBS2, SPEN, SPOCK1, SPRED2, SQLE, SSBP2, ST3GAL5, STC2, STK10, STUB1, SYBU, SYNJ2, TBC1D12, TBC1D9, TEX30,
TFPI2, TGFB1I1, TIAM1, TMEM158, TMEM43, TNFRSF11B, TNFRSF12A, TPSAB1, TPSB2, TPST2, TRIO, TSPYL5, TUSC3, TYMP, UBE3B, USP47, USP7, VEGFA, VEGFC, WTAP, YBX3, ZNF281
